Organism: Homo sapiens
Source: Enrichr library Sciplex Drug Perturbation Signatures 2025
Set type: genes differentially expressed after treatment with a drug or compound
Resource: https://jaspar.elixir.no/

Up-regulated or higher (499):
ABCB10, ABO, ACBD6, ACSM3, ACTR3, ACYP2, ADAMTS6, ADAMTSL4, ADD1, ADD2, AFG1L, AHCYL2, AKT2, ALAS2, ANK1, ANO10, ANP32B, ANXA11, ANXA4, ANXA7, AP2B1, AP2M1, APBB2, APOE, APTX,
ARF1, ARHGAP28, ARID3A, ARID4B, ARL6IP5, ASAH1, ASH1L, ASXL2, ATG14, ATM, ATP2A2, ATP5IF1, ATP6V1E1, AVL9, BABAM2, BAZ2A, BCAS3, BCL6, BLVRB, BMPR2, BPTF, BRCA1, BRD10, BRD4, BSG,
CA8, CABIN1, CADM2, CALR, CAP1, CAPNS1, CAPZA2, CCDC66, CCNI, CCNL1, CD2AP, CD53, CDK17, CERT1, CFAP70, CHD1, CHORDC1, CISD2, CISH, CLASP1, CLCN3, CLIC2, CLIC4, CLSTN1, CMC4,
CNOT10, CNTNAP2, COL18A1, COPB1, COX4I1, CPEB1, CPEB4, CPQ, CREG1, CRPPA, CS, CSDE1, CSNK2A2, CSPP1, CTSB, CTSD, CUL5, CYBRD1, CYSTM1, DARS1, DDX6, DENND1B, DENND5B, DLGAP3, DMD,
DMXL2, DNAJC6, DNM2, DPF3, DPP8, DST, EEF2K, EID1, EIF2AK1, EIF2AK2, EIF4E, ELF2, ELP4, ENOSF1, EPB41, EPC1, ERMAP, ESPN, ESRRB, EXOC4, EXOSC6, EZH1, FAM219A, FAM3A, FANCI,
FAXDC2, FBXL20, FBXO42, FGGY, FLNC, FLVCR1, FNIP2, FOXO3, FTH1, FTL, G3BP1, GABPB2, GALK2, GALNTL6, GAPVD1, GART, GDE1, GDNF, GFPT1, GOLGA3, GOLGA4, GOLGB1, GOSR1, GPATCH1, GPATCH2L,
GPR107, GSR, GYPB, GYPC, GYPE, HBA1, HBA2, HBE1, HBG1, HBG2, HBZ, HDAC2, HDGF, HDLBP, HECTD4, HECW2, HERC1, HERC4, HMBOX1, HMMR, HS3ST3A1, HSD17B4, HSPA1A, HSPB1, HSPH1,
ICA1, ICAM4, IGF1, IGSF1, IKZF1, IL1R1, INVS, ISY1-RAB43, JAK2, JARID2, KANSL1, KAT2B, KAT6B, KCNT2, KCTD20, KDM6A, KEL, KIAA0319L, KIAA0513, KIF13A, KLF3, KLHDC10, KMT2C, KMT2E, LAMB1,
LAMTOR1, LARP1, LARP4, LARP4B, LDHD, LEPROT, LGALS8, LGR4, LIMD1, LMBR1, LNPK, LPGAT1, LRBA, LRRC7, LTBP1, LYPLAL1, MACO1, MACROH2A1, MAN1A2, MAP3K2, MAP3K8, MAP4K3, MAPK14, MARK3, MBTPS1,
MCEE, MDK, MED15, METAP1, METTL15, MFHAS1, MFSD11, MGST3, MICU1, MIMS2, MOB1B, MPP2, MT1E, MT1G, MT1X, MT2A, MXD4, MYL4, MYL6, MYO18B, NANS, NBAS, NBEAL1, NCAM2, NCOA1,
NCOA2, NCOA4, NEK1, NFX1, NLRP1, NMU, NOSIP, NPL, NPLOC4, NPRL3, NQO1, NRDC, NSD3, NUCB1, NVL, OAT, OGA, OGT, ORAI2, ORC3, OSBP2, P4HB, PAAF1, PABPC1, PCDHB16,
PCSK6, PCYOX1, PDE11A, PHKB, PHTF2, PIK3C2A, PIKFYVE, PLD3, PLEKHH2, PNPLA8, POLR2A, POTEF, POU6F2, PPHLN1, PPM1H, PPOX, PPP1R12A, PPP2R5C, PPP6R3, PRAME, PRDX1, PRKN, PROC, PRPSAP1, PSMA5,
PSMB1, PSMB4, PSMB7, PSMD14, PSMD8, PSME4, PTBP3, PTH2R, PTP4A2, PTPRJ, PUM2, QPRT, RAB11FIP1, RAB1A, RAB2A, RAB3GAP2, RAB6A, RABGAP1L, RAD23A, RAPGEF2, RB1CC1, RBBP4, RCL1, RELN, RHAG,
RHOT1, RIPOR3, RMDN1, RNF115, RNF138, RNF168, RNF169, RNF213, RNF217, RPAP2, RPL10A, RPL11, RPL13A, RPL15, RPL27A, RPL28, RPL30, RPL32, RPL35A, RPL37, RPL37A, RPL8, RPLP0, RPLP1, RPLP2,
RPS11, RPS12, RPS15, RPS18, RPS2, RPS21, RPS23, RPS24, RPS3, RPS4X, RPS6, RPS6KC1, RPS8, RPS9, RSRP1, RTN3, SACK1A, SASS6, SCG3, SCIN, SCN9A, SCYL2, SEC24C, SEC24D, SEPTIN6,
SERGEF, SERINC3, SERINC5, SFMBT2, SFTPA2, SFXN5, SKP1, SLC22A23, SLC25A1, SLC25A21, SLC25A37, SLC30A10, SLC30A6, SLC30A9, SLC33A1, SLC39A8, SLC44A5, SLC4A1, SLC6A4, SLC6A9, SLC7A11, SNAP23, SNX1, SNX29, SOD1,
SORCS1, SORT1, SOX5, SPG11, SPTB, SQSTM1, SRBD1, STIM1, STK11, STRBP, SUMF1, SUMO2, SWI5, SYNRG, SZT2, TAB2, TANGO2, TANK, TAPBP, TAX1BP1, TBC1D5, TBK1, TCF3, TCF7L2, TDG,
TEAD1, TENM1, TET1, TET3, TFR2, TFRC, THOC1, THRAP3, TLE5, TMEM120B, TMEM131, TMEM135, TMEM50B, TMEM87A, TNPO3, TNRC6A, TP53, TP53BP1, TPT1, TRAM1, TRIP11, TRMT112, TRPM3, TTC17, TTC3,
TTLL12, TUBA1B, TUBB, TUSC3, TXNDC11, TXNRD1, TYW1, UBAC1, UBB, UBC, UBE2D2, UBE2H, UBE2K, UBE2L3, UBE3A, UBR3, UBR4, UBTF, UBXN2A, UEVLD, UPF2, UQCR11, USP14, USP34, USP9X,
VAT1, VPS13B, VPS41, VPS53, WARS1, WDR12, WDR7, XRN1, XRRA1, YWHAB, YWHAZ, ZBTB20, ZC3HAV1, ZCCHC8, ZFAND3, ZFC3H1, ZGRF1, ZKSCAN2, ZNF207, ZNF280D, ZNF292, ZNF346, ZNF429, ZNF609

Down-regulated or lower (500):
AAGAB, ABCA3, ABHD2, ABL1, ABL2, ACACA, ACSL4, ACSS2, ACTN4, ADAM17, ADAMTS14, ADAMTS3, ADGRB3, ADGRE2, ADGRV1, AFF1, AGAP1, AGAP3, AHCTF1, AIG1, AKAP11, ALDH1A2, AMFR, AMOTL1, ANK3,
ANKRD11, ANLN, ANP32A, ANTXR2, AP2A1, ARHGAP18, ARHGAP21, ARHGAP24, ARHGAP6, ARHGEF12, ARL15, ASCC3, ASF1B, ASPH, ASPM, ATAD5, ATG5, ATG7, ATP13A3, ATP2A3, ATRX, ATXN2, B3GALNT2, BACH2, BCL2L1,
BCOR, BCR, BMP2K, BRAF, BRIX1, CAB39, CALN1, CALU, CAMKMT, CAPN2, CARD11, CATSPERB, CAVIN1, CBFA2T3, CBL, CCDC138, CCDC18, CCDC57, CCM2, CCND3, CCNY, CCSAP, CCSER2, CDC14A, CDC42BPA,
CDC42SE2, CDCP1, CDK6, CDKAL1, CDYL, CELF2, CENPE, CENPF, CENPN, CENPP, CEP83, CEP85L, CERS6, CFAP161, CFH, CFLAR, CHCHD3, CHD4, CHD8, CHD9, CHST11, CKB, CLIC1, CLNS1A, CMIP,
CMSS1, CMTM4, CNKSR3, CNST, COMT, COPE, CORO2A, CPED1, CRKL, CRY1, CSE1L, CSTF3, CTDSPL2, CTNNA1, CUL1, CUX1, DAPK1, DBN1, DCHS2, DDX10, DDX46, DDX50, DDX56, DENND5A, DGCR2,
DHX15, DHX34, DHX9, DIAPH1, DIP2B, DNAJC1, DNAJC2, DNAJC5, DNMT1, DNMT3B, DOCK11, DOCK2, DRC8, DTNBP1, E2F3, EDARADD, EDEM3, EEFSEC, EIF4G1, EIF4G3, ELOVL6, EML4, ENO1, EP300, EPS15,
ESYT1, EVL, EXOC6, EZR, F2RL3, FAF1, FAF2, FAM178B, FAM216A, FANCA, FBXO17, FBXW7, FCGR2A, FDPS, FGF13, FHIT, FKBP5, FLNA, FLNB, FNDC3B, FOXK2, FOXN2, GABRE, GALNT5, GAN,
GAPDH, GATA2, GFOD1, GLG1, GLMN, GLS2, GMDS, GMPR, GNAQ, GNPDA1, GPBP1L1, GSE1, H2BC8, HEATR1, HEPH, HIP1, HIVEP1, HNRNPF, HNRNPUL1, HOOK2, HSP90AA1, HSP90B1, IGF2BP2, IGF2BP3, IMMP2L,
INPP5B, IPO7, IQGAP1, ITGA5, ITPR1, KAT6A, KATNBL1, KCNQ5, KDM5A, KDM5B, KIF14, KIF2A, KIF2C, KIF4A, KIFC3, KLHL22, KRT8, LAPTM4B, LAPTM5, LARP1B, LATS1, LBR, LDHA, LDLR, LDLRAD3,
LIMS1, LNPEP, LRP12, LRPPRC, LRRC8B, LSR, LUZP1, LYN, LYRM4, MACF1, MACROD1, MAML2, MAP2K1, MAP3K14, MAP3K20, MAP3K7, MAP4K5, MAP7, MARCHF3, MARCHF6, MBNL1, MBOAT7, MCAM, MCCC1, MCM10,
MCPH1, MDN1, MED27, MEF2C, MEIS2, MFSD12, MGAT5, MIB1, MICAL2, MKI67, MLEC, MMS22L, MRTO4, MSI2, MTCL2, MTOR, MUSK, MYB, MYO16, MYO1D, MYO3B, NAA15, NAP1L1, NASP, NAV1,
NDC1, NDUFAF6, NEDD4, NEDD4L, NETO2, NFAT5, NFATC3, NFIA, NFYC, NGLY1, NIBAN2, NIPSNAP2, NOC2L, NOL9, NR6A1, NSD1, NSD2, NUP153, NUP155, NUP160, NUP210, OCIAD1, ODF2, OLA1, ORC5,
OXNAD1, P2RX1, PAICS, PAPSS1, PARD6B, PARN, PARP1, PCDH9, PDE4A, PDE8A, PELI1, PHACTR4, PI4KA, PIBF1, PIF1, PIK3CB, PIP4K2A, PIP5K1B, PKM, PKP4, PLCL1, PLEKHA5, PLOD1, PLOD3, PMS1,
POFUT4, POLA1, POLR1A, POM121C, POU2F1, PPARGC1B, PPIP5K2, PPP1R9B, PRELID2, PRKCA, PRKCB, PRKD3, PRKDC, PRPF40A, PRRC2C, PSMA1, PTK2, PTPN7, PUS7, QSER1, R3HDM1, RABEPK, RAI14, RANBP1, RAP1B,
RBBP6, RBM15, RBM33, RBMX, RCC1, RCC2, RCOR1, RERE, RFC2, RFX2, RHOBTB3, RHOH, RIC1, RINT1, RLF, RMND1, RNASE3, RNF24, RNF38, RREB1, RUNX1, SAMD4A, SAMSN1, SASH1, SCAF8,
SCAND3, SCFD2, SCMH1, SEC63, SEMA4B, SENP5, SEPTIN9, SERPINA2, SERPINB6, SETX, SF3A3, SFPQ, SH2B3, SIN3A, SINHCAF, SLC16A1, SLC1A5, SLC25A23, SLC2A3, SLC35F2, SLC39A11, SLC6A6, SLC6A8, SLC71A2, SLC7A6,
SLCO2B1, SLTM, SMAD3, SMARCA4, SMG1, SMIM44, SMYD3, SNRNP70, SNX9, SPATS2L, SPPL2B, SPRED1, SPRED2, SPTBN1, SQLE, SRPK1, SRPK2, SRRM1, ST6GAL1, STAT5A, STAT5B, STON2, STXBP5, SUN1, SUSD1,
SYNCRIP, TAF3, TAOK3, TASOR2, TBL1X, TBL1XR1, TCERG1, TCF12, TEX2, TFDP2, TFPI, TGFB1, THADA, THRB, TIMP1, TMEM165, TMEM41B, TMSB10, TNFAIP8, TNIK, TOP2A, TPR, TPST2, TPX2, TRAP1,
TRIM24, TRIM27, TSEN2, TTC7A, TTC7B, UBA6, UBE2G1, UBE2G2, UBE2J2, UBE2N, UBE3C, UBR5, UNC13D, UPF3A, URB1, USP15, USP24, USP3, USP32, UVRAG, VAPA, VARS1, VASP, VCL, VEPH1,
VIM, VTI1A, VWDE, WDR4, WDR44, WNK1, WRN, WSB1, WWOX, WWP1, XPC, XPO4, XPO5, XRN2, YES1, YIF1B, YWHAE, ZC3H4, ZDHHC14, ZFR, ZMYND8, ZNF398, ZNF451, ZRANB3, ZSCAN5A

Set: K562 TRAMETINIB 10UM 24H
